Gene set: CPC020 A549 6H-digoxin-10.0
Species: Homo sapiens
Database: Enrichr library LINCS L1000 Chem Pert
Set type: genes differentially expressed after treatment with a drug or compound
Resource: https://clue.io/

Up-regulated or higher (126):
- ABCD3 (ATP binding cassette subfamily D member 3)
- ABCF2 (ATP binding cassette subfamily F member 2)
- ACSBG1 (acyl-CoA synthetase bubblegum family member 1)
- ADAMTS7 (ADAM metallopeptidase with thrombospondin type 1 motif 7)
- ADCYAP1 (adenylate cyclase activating polypeptide 1)
- AGAP2 (ArfGAP with GTPase domain, ankyrin repeat and PH domain 2)
- AKR1B1 (aldo-keto reductase family 1 member B)
- ALDH3A1 (aldehyde dehydrogenase 3 family member A1)
- ALOX5AP (arachidonate 5-lipoxygenase activating protein)
- AMDHD2 (amidohydrolase domain containing 2)
- AP2S1 (adaptor related protein complex 2 subunit sigma 1)
- APEH (acylaminoacyl-peptide hydrolase)
- AQP1 (aquaporin 1 (Colton blood group))
- ARHGAP28 (Rho GTPase activating protein 28)
- ARHGAP33 (Rho GTPase activating protein 33)
- ARHGAP35 (Rho GTPase activating protein 35)
- ARID5B (AT-rich interaction domain 5B)
- ASIC2 (acid sensing ion channel subunit 2)
- ASPH (aspartate beta-hydroxylase)
- ATP11A (ATPase phospholipid transporting 11A)
- ATP1A1 (ATPase Na+/K+ transporting subunit alpha 1)
- ATP2A3 (ATPase sarcoplasmic/endoplasmic reticulum Ca2+ transporting 3)
- ATP2B1 (ATPase plasma membrane Ca2+ transporting 1)
- ATP6V0E1 (ATPase H+ transporting V0 subunit e1)
- ATP8A1 (ATPase phospholipid transporting 8A1)
- ATXN1 (ataxin 1)
- ATXN2L (ataxin 2 like)
- AURKA (aurora kinase A)
- BBS4 (Bardet-Biedl syndrome 4)
- BMP3 (bone morphogenetic protein 3)
- BNIP3 (BCL2 interacting protein 3)
- C11orf71 (chromosome 11 open reading frame 71)
- C1QA (complement C1q A chain)
- C1QB (complement C1q B chain)
- CA4 (carbonic anhydrase 4)
- CACNA1D (calcium voltage-gated channel subunit alpha1 D)
- CACNG4 (calcium voltage-gated channel auxiliary subunit gamma 4)
- CACNG5 (calcium voltage-gated channel auxiliary subunit gamma 5)
- CAPN10 (calpain 10)
- CARMIL1 (capping protein regulator and myosin 1 linker 1)
- CCDC59 (coiled-coil domain containing 59)
- CCL5 (C-C motif chemokine ligand 5)
- CCND2 (cyclin D2)
- CCR9 (C-C motif chemokine receptor 9)
- CD33 (CD33 molecule)
- CD4 (CD4 molecule)
- CD44 (CD44 molecule (IN blood group))
- CERS4 (ceramide synthase 4)
- CFH (complement factor H)
- CHD7 (chromodomain helicase DNA binding protein 7)
- CHD8 (chromodomain helicase DNA binding protein 8)
- CHKB (choline kinase beta)
- CHMP1B (charged multivesicular body protein 1B)
- CLDN7 (claudin 7)
- COPZ2 (coat protein complex I subunit zeta 2)
- CPSF6 (cleavage and polyadenylation specific factor 6)
- CYTH1 (cytohesin 1)
- DOCK6 (dedicator of cytokinesis 6)
- DPM2 (dolichyl-phosphate mannosyltransferase subunit 2, regulatory)
- EHMT1 (euchromatic histone lysine methyltransferase 1)
- EN1 (engrailed homeobox 1)
- EPB41L1 (erythrocyte membrane protein band 4.1 like 1)
- FAM149B1 (family with sequence similarity 149 member B1)
- FBXO24 (F-box protein 24)
- FEZ2 (fasciculation and elongation protein zeta 2)
- FMO2 (flavin containing dimethylaniline monoxygenase 2)
- FTH1P5 (ferritin heavy chain 1 pseudogene 5)
- FUT3 (fucosyltransferase 3 (Lewis blood group))
- GAP43 (growth associated protein 43)
- GJD2 (gap junction protein delta 2)
- GLRX (glutaredoxin)
- GPC1 (glypican 1)
- GPR107 (G protein-coupled receptor 107)
- GRM5 (glutamate metabotropic receptor 5)
- GTSE1 (G2 and S-phase expressed 1)
- H2BC4 (H2B clustered histone 4)
- H4C4 (H4 clustered histone 4)
- HDAC6 (histone deacetylase 6)
- HDC (histidine decarboxylase)
- HNF4G (hepatocyte nuclear factor 4 gamma)
- HNRNPA3 (heterogeneous nuclear ribonucleoprotein A3)
- IFNA2 (interferon alpha 2)
- IL16 (interleukin 16)
- JPT2 (Jupiter microtubule associated homolog 2)
- KCND2 (potassium voltage-gated channel subfamily D member 2)
- KIF2C (kinesin family member 2C)
- LAMA2 (laminin subunit alpha 2)
- LAMB4 (laminin subunit beta 4)
- LAP3 (leucine aminopeptidase 3)
- LST1 (leukocyte specific transcript 1)
- MBNL1 (muscleblind like splicing regulator 1)
- NABP1 (nucleic acid binding protein 1)
- NCOA3 (nuclear receptor coactivator 3)
- NOS3 (nitric oxide synthase 3)
- NOTCH1 (notch receptor 1)
- NPY (neuropeptide Y)
- NRF1 (nuclear respiratory factor 1)
- NRP1 (neuropilin 1)
- NUSAP1 (nucleolar and spindle associated protein 1)
- OPRM1 (opioid receptor mu 1)
- OR2W1 (olfactory receptor family 2 subfamily W member 1)
- OTOF (otoferlin)
- PAX8 (paired box 8)
- PGRMC1 (progesterone receptor membrane component 1)
- PHKB (phosphorylase kinase regulatory subunit beta)
- PKP3 (plakophilin 3)
- POLR1C (RNA polymerase I and III subunit C)
- PPIL2 (peptidylprolyl isomerase like 2)
- PRCP (prolylcarboxypeptidase)
- PRL (prolactin)
- RBPMS (RNA binding protein, mRNA processing factor)
- REG1CP (regenerating family member 1 gamma, pseudogene)
- REX1BD (required for excision 1-B domain containing)
- SLC26A1 (solute carrier family 26 member 1)
- SLC5A6 (solute carrier family 5 member 6)
- SMYD3 (SET and MYND domain containing 3)
- SYK (spleen associated tyrosine kinase)
- TBC1D1 (TBC1 domain family member 1)
- TMT1A (thiol methyltransferase 1A)
- TRIM13 (tripartite motif containing 13)
- UTP14A (UTP14A small subunit processome component)
- XBP1 (X-box binding protein 1)
- ZNF821 (zinc finger protein 821)
- ZWINT (ZW10 interacting kinetochore protein)
- ZXDB (zinc finger X-linked duplicated B)
- ZXDC (ZXD family zinc finger C)

Down-regulated or lower (78):
- ABCC3 (ATP binding cassette subfamily C member 3)
- ACSL5 (acyl-CoA synthetase long chain family member 5)
- ANGPT2 (angiopoietin 2)
- ASGR1 (asialoglycoprotein receptor 1)
- ATF7IP (activating transcription factor 7 interacting protein)
- AURKA (aurora kinase A)
- BICD2 (BICD cargo adaptor 2)
- BRD4 (bromodomain containing 4)
- BSPRY (B-box and SPRY domain containing)
- C3 (complement C3)
- CD46 (CD46 molecule)
- CDC45 (cell division cycle 45)
- CENPC (centromere protein C)
- CEP57 (centrosomal protein 57)
- CYP2E1 (cytochrome P450 family 2 subfamily E member 1)
- CYP2W1 (cytochrome P450 family 2 subfamily W member 1)
- DCTN5 (dynactin subunit 5)
- DDX47 (DEAD-box helicase 47)
- DHRS2 (dehydrogenase/reductase 2)
- DICER1 (dicer 1, ribonuclease III)
- DMXL2 (Dmx like 2)
- DOCK6 (dedicator of cytokinesis 6)
- DPM3 (dolichyl-phosphate mannosyltransferase subunit 3, regulatory)
- DTNA (dystrobrevin alpha)
- EDNRB (endothelin receptor type B)
- EGFR (epidermal growth factor receptor)
- EML3 (EMAP like 3)
- FAM135A (family with sequence similarity 135 member A)
- FAM174B (family with sequence similarity 174 member B)
- FH (fumarate hydratase)
- FN1 (fibronectin 1)
- FUBP1 (far upstream element binding protein 1)
- GHITM (growth hormone inducible transmembrane protein)
- GOLT1B (golgi transport 1B)
- GYG2 (glycogenin 2)
- GZMK (granzyme K)
- HFE (homeostatic iron regulator)
- HLA-DRA (major histocompatibility complex, class II, DR alpha)
- HSP90B1 (heat shock protein 90 beta family member 1)
- HSPH1 (heat shock protein family H (Hsp110) member 1)
- HTR3A (5-hydroxytryptamine receptor 3A)
- IGFBP3 (insulin like growth factor binding protein 3)
- IGHM (immunoglobulin heavy constant mu)
- KAZN (kazrin, periplakin interacting protein)
- KDSR (3-ketodihydrosphingosine reductase)
- KXD1 (KxDL motif containing 1)
- LBP (lipopolysaccharide binding protein)
- LILRB3 (leukocyte immunoglobulin like receptor B3)
- LYRM1 (LYR motif containing 1)
- MAGI1 (membrane associated guanylate kinase, WW and PDZ domain containing 1)
- MAN2B1 (mannosidase alpha class 2B member 1)
- MAP2K2 (mitogen-activated protein kinase kinase 2)
- MEIS3P1 (Meis homeobox 3 pseudogene 1)
- MELK (maternal embryonic leucine zipper kinase)
- MTMR7 (myotubularin related protein 7)
- NBR1 (NBR1 autophagy cargo receptor)
- NCR3 (natural cytotoxicity triggering receptor 3)
- NR2E3 (nuclear receptor subfamily 2 group E member 3)
- PHGDH (phosphoglycerate dehydrogenase)
- POU4F2 (POU class 4 homeobox 2)
- PRB1 (proline rich protein BstNI subfamily 1)
- PRDX6 (peroxiredoxin 6)
- PRR5 (proline rich 5)
- PUS7L (pseudouridine synthase 7 like)
- PVALB (parvalbumin)
- PVR (PVR cell adhesion molecule)
- RFC2 (replication factor C subunit 2)
- RPL18 (ribosomal protein L18)
- RXYLT1 (ribitol xylosyltransferase 1)
- SLC19A4P (solute carrier family 19 member 4, pseudogene)
- SNHG20 (small nucleolar RNA host gene 20)
- STAT5B (signal transducer and activator of transcription 5B)
- TAF7L (TATA-box binding protein associated factor 7 like)
- TOP2A (DNA topoisomerase II alpha)
- TOX4 (TOX high mobility group box family member 4)
- TUBB6 (tubulin beta 6 class V)
- UBE3C (ubiquitin protein ligase E3C)
- ZNF586 (zinc finger protein 586)
